# A549 JNJ-7706621 10NM 24H

Organism: Homo sapiens
Source: Enrichr library Sciplex Drug Perturbation Signatures 2025
Set type: genes differentially expressed after treatment with a drug or compound
Resource: https://jaspar.elixir.no/

Up-regulated or higher (500):
ATRN, CNOT1, MAP3K11, PTK2, PKN1, NOL10, MRTFA, RALY, DLG1, SH3PXD2B, EFR3A, PACSIN2, GPX2, HDAC3, PRKAA1, AGTPBP1, EDEM2, ILRUN, SNRPB, EEF1D, GIPC1, CPNE4, RECQL, TMTC2, RPS7,
PRRC2B, RNF115, RRBP1, PTPRK, HMGA2, PIK3R4, IQCB1, KRT19, WNT7B, CDC42BPB, MZT2A, DDX5, GNPDA1, DHDDS, DOCK10, UBE3C, HNRNPF, SPART, SEMA4D, BMPR1A, OSBPL1A, PTPRJ, TMEM9B, LRIF1, IL6ST,
BPNT2, ANXA1, MYL6, FAM120A, IGFBP4, TYW1B, BRCA2, SEC23IP, TCF20, RNF167, FTL, FUS, NBR1, XPOT, BSG, NPLOC4, SNX25, SGSM2, USP9X, MEGF9, CPAP, MYOF, LOC112694756, UBAP1, GJD3,
EFTUD2, ERC2, SEMA3C, PPIA, SCYL2, MYO1B, SLC2A13, GCLM, AATF, TMSB10, BMP1, FLNB, SON, CDCA2, ATP5MF, FADS2, LIMCH1, AKAP10, RPS21, EEA1, ASAP1, CSNK1G3, TSC22D2, M6PR, ALDH3A1,
URGCP, RNF217, EPB41L2, PLA2G12A, CPSF2, ZNF496, KRT8, CARMIL1, BCL2L13, UGDH, FBXO17, ACTR1A, FOSL1, P4HB, YTHDF2, POLG2, DCAF7, PBX3, TASP1, RBL1, SWT1, TNKS2, ACTN4, RPL18, RBBP6,
TBCE, GOLGB1, COP1, FANCA, BLVRB, CAP1, FBXW7, NUMA1, SCAMP3, FRMD8, S100A4, GPRC5A, EIF3A, BRD3, ANKRD33B, TIAM2, IKBIP, PPP2R1A, PACS1, RUSF1, DOCK7, GOLM1, STRN, EXOG, TET3,
MGST1, SLC25A5, HSP90AA1, RNASEH2B, SLC7A5, ELOVL1, SLTM, PPA1, MYH14, DDX52, ELMO1, INO80, SLC38A6, SRGAP1, RNASE3, KPNB1, PTPN12, LRP8, TEAD1, KIF23, OSGIN2, PIP5K1A, UVRAG, CHST11, EMC10,
RUSC2, TAF2, CEACAM6, LAMA5, CASK, TAGLN2, DDX56, TNRC6A, SLC4A7, RAN, GLG1, GOLGA3, CDK12, KIF1B, GNPNAT1, KLHDC4, HSPH1, VGLL4, RTN4, ROCK2, GNB1, CKAP4, GARRE1, CERT1, ASPM,
PUM3, SLC39A11, RNF111, NAA25, ARHGAP21, MON2, DNAJC22, ASXL1, KRT7, NEIL3, PSMC4, ZFHX3, IPO7, HNRNPA2B1, PER2, PSMA7, TNS3, DNAJA1, WIPF2, IQGAP2, YME1L1, PPP1CA, FKBP10, HSDL2, SLC67A2,
NRSN2, GOLIM4, RBM15, KDELR1, CALM1, ANXA11, BAZ1A, EMP2, PHF19, HACD3, GTF2I, MCM8, DDX1, RITA1, MLEC, NUMB, PDXK, ZC3HAV1, TPI1, TACC1, ZNF75A, NLN, MASTL, FANCL, ENSA,
NEDD8, PDE4B, SIPA1L3, SRPK1, SOS1, ANAPC4, CYP2S1, KIF2A, TAF15, MDM2, CKAP5, RAB33B, SAMD4B, FOXRED2, BMP6, ADAM15, DOCK1, SMIM14, PIK3CB, MPZL1, GNS, PLEKHA6, EPB41L1, LARP1, AHCYL2,
TWIST2, NUFIP2, BASP1, RPL9, NRCAM, B4GALT1, IDH3A, S100A6, TSNAX, SMOX, MFGE8, GCNT2, KRT18, GAPDH, HSPA9, CCNT1, BICRAL, SCARB1, CD44, MRPL19, TUBA1B, EPC1, STIL, TMEM97, ARHGAP18,
PON2, TPM3, CEP350, ID3, UBE2N, MYO10, LDLR, TGFBR3, GATAD2B, SELENOS, SLC41A2, ATP2A2, TMEM184C, PAPOLA, QTMAN, IARS1, FRK, DNAJA3, RPL38, KRT81, ZNF638, AGFG1, PLCE1, RBBP7, TLR6,
DUSP4, BCAP31, SFTPA2, RFX3, DTD1, CTBP2, TMBIM6, NKTR, DSPP, RPS16, SLC38A10, ATAD5, TMEM230, SETD2, VPS72, RUVBL2, HDLBP, ARHGDIA, AMOTL1, RAP1GDS1, ANXA2, POTEF, ADAM10, MESD, NUP205,
CYB5R3, NDUFAF6, FDPS, CANX, RPN1, PPP3CA, PPRC1, IFT54, FANCD2, SHLD2, ZNRF1, ATP2B1, MBTD1, CCT4, BRCA1, HUWE1, S100A10, HSP90AB1, PKM, HADHA, CEP112, STAG2, SSR2, RBM20, SMCHD1,
LRIG1, SSH2, SLC4A2, LDHA, CHURC1-FNTB, MBOAT7, RBM47, HMGA1, AKR1B10, ARHGEF28, PPIB, POLK, TAB2, SF3B2, NUCB1, PRRC2C, PPARG, RNF157, CREBBP, AFF4, SEC11A, TOM1L2, SWI5, SIN3A, RPS6,
SLC3A2, PPP4R3A, TAF1, ARL4C, DENND5B, COPB2, HNRNPD, ANO6, SCD, IRS1, MAP1B, IQGAP3, GINS1, VPS35L, SCARB2, CLIP1, IMMP2L, EZH2, GALNT1, CNTNAP3B, ASH1L, CD151, FLNA, CLU, RPL4,
SPG11, DHCR7, ABTB3, OSBPL10, FANCI, MYADM, WDR19, RESF1, NUP214, SMIM44, PGM2L1, PFN1, DNM1L, LITAF, HOMER2, UACA, CDR2, UBE2E1, ATP1B3, ZNF500, SLC35F6, KDM5B, IMMT, RPLP1, RPGRIP1L,
ALDH1A1, MCMBP, CHD6, RTN3, CENPP, HMGB1, PHKB, TACC3, AHCTF1, GRN, BLTP2, TGFB2, NDUFAF2, SERPINE1, PUS7, TAOK1, NEK7, GABPB1, TK1, DNAJC5, CALD1, ECHDC2, SLC35F3, ARGLU1, MSH6,
SLC35E3, RFX7, SMG6, TMEM44, VEZT, NRG1, MCM10, EPB41, ANKRD13C, TENT2, EPDR1, DNAH14, DIS3L2, PTPN14, DDX3X, MTDH, CPSF3, ACLY, TFCP2, EVPL, TTC39B, TMEM165, RNF216, BCAR3, HSPD1

Down-regulated or lower (500):
ABCC2 ABCC3 ACBD3 ACBD5 ACVR1 ACYP2 ADGRV1 AFF1 AFTPH AGR2 AHI1 AKAP12 AKAP13 AKR1C2 ALCAM ALDH3B1 ALG8 ANKMY1 ANKRD18A ANKRD27 ANXA4 ANXA7 AP1G1 AP2B1 AP3B1
APIP APLP2 APP APPBP2 AREG ARFGEF1 ARHGAP12 ARHGAP24 ARHGAP35 ARID1B ARID3A ARIH1 ARL15 ARRB1 ARSD ASCC3 ASPH ATM ATP7A ATP8B1 ATRX ATXN1 ATXN2 ATXN3 AUTS2
AVL9 B4GALT5 BABAM2 BAIAP2L1 BBS9 BCAS3 BICC1 BICD1 BLMH BMPR1B BPTF BRD4 BRIP1 BTG1 C2CD3 C5 CA12 CAAP1 CACNA1D CADM1 CADPS2 CAMK2D CAMKMT CAMSAP2 CBR4
CCAR1 CCM2 CDC42BPA CDK13 CELF1 CENPE CENPF CERS6 CLIP2 CMSS1 CNKSR3 CNOT2 CNST CNTN1 CNTNAP3 COA1 COL4A4 COL4A5 COQ10B CPLX2 CRTC3 CSGALNACT1 CSNK2A2 CST1 CST3
CSTPP1 CUX1 DAPK1 DDI2 DENND11 DFFA DHRS3 DHX15 DHX36 DHX57 DIDO1 DIP2B DIP2C DNM2 DNMBP DOCK5 DPY30 DYNC1LI2 EAPP EDARADD EDN1 EHBP1 EIF2AK3 EIF2S3 EIF4A1
ELF2 ELK4 ELP4 EML2 EML4 EPB41L5 ESYT2 ETNK1 EVA1C EXOC6 EXOC6B EXT2 FAF1 FAF2 FAM168A FAM222B FARSB FASTKD1 FN1 FNBP1 FNBP4 FNDC3B FRS2 FTO FUBP3
FUT8 FZR1 GABRB3 GALNT10 GCFC2 GFOD1 GIGYF2 GNAS GNPAT GOLGA4 GON4L GPATCH8 GPBP1 GPC6 GPCPD1 GPS2 GRID1 GSK3B HAVCR1 HDAC8 HECW1 HEXB HIBCH HIF1A HIPK2
HNRNPLL HNRNPUL1 HOOK3 HP1BP3 HPS1 HSP90B1 IDE IGF1R IGF2BP1 IGSF1 IL6R IRS2 ITFG1 ITGB1 ITSN1 JMJD1C KANSL1 KDM6A KIF13A KIF21A KLF12 KLHDC10 KLHL42 KMT2A KMT5B
LARS2 LGR4 LHFPL2 LIMS1 LMAN1 LMBR1 LMNA LNPEP LOC102724023 LONP2 LPGAT1 LRMDA LRP6 LRPPRC LRSAM1 MAFG MAML2 MAML3 MAP3K21 MAP4K3 MAP4K5 MAP7 MAVS MED13L MEIS2
METTL16 MGLL MIA2 MISP MKI67 MKLN1 MLPH MORF4L2 MSI2 MTA3 MTCL1 MTUS1 MUC5AC MUC5B MYLK MYO19 MYO1E NBEA NCOA1 NEDD4L NEDD9 NEMF NEO1 NFAT5 NFIB
NME7 NPC1 NQO1 NR1D2 NUDCD3 NUP153 OLA1 OSBPL8 OSBPL9 P3H2 P3H4 PA2G4 PALLD PANK2 PAQR5 PCDH9 PCDHB16 PCGF6 PCNX4 PCSK5 PDE10A PDE1C PDE3A PDE4D PDE7B
PDLIM1 PDLIM5 PDS5A PDXDC1 PDZD8 PHAX PHC3 PHF21A PHF3 PHKA2 PHLPP1 PHLPP2 PIAS1 PIK3C2A PITPNC1 PLCB1 PLCB4 PLCH1 PLD5 PM20D1 POGZ PPHLN1 PPM1B PPP1R12A PPP1R13B
PPP1R21 PPP1R9A PPP4R2 PPP6C PPP6R2 PRELID2 PREPL PRICKLE2 PRKCA PRKCE PRKD3 PRKDC PROC PRPF40B PRR14L PSD3 PTGR1 QRICH1 R3HDM1 RAB11FIP3 RAB1A RAD23B RAD51B RAD9A RAI14
RALGAPA1 RAP1B RASEF RBFOX2 RBFOX3 RBM23 RBM39 RBM6 RBMX RBPMS RC3H2 RHPN2 RIN2 RNF145 RNF213 ROBO1 ROCK1 RORA RPL10A RPL13A RPL15 RPL23 RPL28 RPL8 RPLP2
RPRD2 RPS14 RPS27 RPS27A RPS29 RPS4X RPS5 RPS6KA3 RPTOR RUFY1 SBF2 SCARA5 SCMH1 SCN9A SEC13 SEC23A SEC31A SEC63 SEL1L SEPTIN6 SERF2 SERINC5 SERTAD2 SETD5 SH3D19
SH3RF1 SH3RF2 SHTN1 SIAH1 SIDT1 SIK2 SIPA1L1 SLC12A2 SLC20A2 SLC23A1 SLC25A37 SLC35D2 SLC36A4 SLC39A10 SLC39A9 SLC45A4 SLC6A4 SMAD3 SMARCA2 SMARCD1 SNAP25 SND1 SNRNP70 SOCS5 SOX4
SP3 SPACA6 SQSTM1 SRBD1 SRFBP1 SRSF4 STK24 STK39 STX8 SUFU SUMF1 SUPT3H SVIL SYBU SYNE2 SYT1 TACC2 TADA2A TANGO6 TBC1D22A TBCA TBL1X TBL1XR1 TCF12 TCF25
TCP1 TENT4B TFDP2 TFPI THSD4 THSD7A TLK1 TLK2 TM4SF1 TM4SF20 TM4SF4 TM7SF3 TMC5 TMCC1 TMEM131 TMEM156 TMEM164 TMOD3 TNFRSF1A TNPO1 TOP2A TP53 TRAPPC12 TRIM9 TRPM7
TSC22D1 TSPAN3 TTC17 TTC6 TUT4 UBE2E3 UBE2H UBN1 UCHL1 ULK4 UNC13B UNK USO1 USP37 USP48 USP8 VAC14 VCL VMP1 VPS13A VPS13B VPS26C VPS35 VPS41 VWA8
WDR33 WDR43 WDR45B WDR82 WTAP WWC1 WWP1 XRCC5 YAF2 YEATS4 YWHAE YWHAQ ZBTB20 ZCCHC7 ZFYVE9 ZMAT4 ZMIZ1 ZMYND11 ZNF106 ZNF148 ZNF518A ZNF623 ZNFX1 ZNRF2 ZSWIM6
